BRD-K16485616_mocetinostat_HT29_24_h_1.11_um
Homo sapiens, Harmonizome dataset LINCS L1000 CMAP Signatures of Differentially Expressed Genes for Small Molecules

Set type: small molecule perturbation
Association: gene-small molecule associations by differential expression of gene following small molecule perturbation
Measurement: gene expression by L1000 assay

Increased expression (86):
1060P11.3, ADAMTS5, ADD3, AKAP12, AKR1B1, ALDOC, BLVRA, BTBD3, CD24, CDH3, CDKN1A, CEBPA, CEMIP, CHAC1, CHI3L1, CITED2, CPS1, CTBP2, CTSL, DAPK1, DNTT, FADS1, FADS2, FOXO4, GALNT6,
GAS1, GLRX, GNB5, GSTM3, GULP1, H1-2, H2AC6, H2BC12, H2BC12L, H2BC5, HPCAL1, HSD17B11, HSPB1, IER3, IFI6, IMPA2, INHBB, ISG15, KLF10, KRT7, LGMN, MAF, MAGEA3, MAGEA6, MGAM,
MICB, MID1, MLLT11, MT2A, MXI1, NIPSNAP1, NQO1, NREP, PDK4, PECR, PIK3CD, PRAME, PRSS23, PRTN3, PRUNE2, PSPH, RAB13, RIMS3, ROBO1, RPS6KA1, RTN3, SDC2, SERPINE2, SPTSSA, STOM,
STXBP1, SYT1, TCF7L2, TFPI, TSPAN4, TUBA1A, VAT1, VCAM1, VIM, WDTC1, ZNF274

Decreased expression (62):
ABAT, ARPP19, CA12, CCND2, CD44, CD86, CDC50B, COBLL1, CST3, DCN, DCTD, EIF4G1, F3, FGFR3, FKBP11, GATAD1, GPRC5A, HLA-DQA1, JADE2, KLK10, KLK11, KRT13, LRPAP1, LTF, MAP3K5,
MAP4K4, MECOM, MGP, MPZL2, MRPS30, MYCBP, NCAPD3, NPY1R, NR2F2, P4HTM, PDLIM1, PDZD2, PLXNA2, POSTN, QDPR, RXYLT1, SASH1, SCUBE2, SEMA5A, SERPINB6, SLC27A2, SLC2A10, SLC35F2, SLC39A6, SLIT2,
SPARCL1, SPRED2, SPRR3, TARBP1, TBC1D9, TFF1, THBD, THY1, TLCD3A, TRIM29, VWF, XIST
